Organism: Mus musculus (genes given as human orthologs)
Source: ChEA3 benchmark signatures
Content: genes that go down after a single transcription factor is knocked out, knocked down or overexpressed (GEO study)

Genes (185):
SLC17A7, RAMP3, HSD17B10, MIAT, HTR4, RGS10, SHROOM4, KRT80, FLOT2, ARHGDIB, ACVR1C, CTXN1, AHRR, ERICH6, CD99L2, ADAMTSL5, S100A10, PCOLCE2, ABHD1, POU2F3, SPRR1B, SLC29A4, TUBB2B, MRAP2, LDOC1,
CCN3, RAB29, FAM20A, SYT4, CARTPT, CDA, POU3F4, TRIM36, FXYD7, BIRC5, USP6NL, CCN2, REM2, MYRF, NRG1, MYO16, ABHD14B, SEMA4G, AP1S3, TMEM247, GRP, RND1, FLRT1, HPCAL4, PCDH19,
SPRY3, ACTL6B, MAPK7, MAP3K6, MATN2, ATP7A, SUSD2, EFNB3, ZHX2, DNER, SCUBE2, SLC35F2, AAAS, GLRA2, MPZL3, BLNK, KANTR, KRT1, GRM3, IFITM1, LGI1, CSDC2, FOXI1, MGP, HPCAL1,
CELF6, TMEM132D, PRKCG, WDR83OS, PTPN9, CHIC1, HMGN5, PAPPA2, CBR3, SPAG4, HAUS3, OPN3, KCTD11, CWH43, SLC16A2, RAB38, RSPO1, CCL1, DTX4, FEV, NECAB3, CDC25C, KRT2, PHYHIP, CDK18,
ARHGEF26, LRRC75A, CD46, PLXNA4, RASAL1, QRFPR, FSTL5, NECAB1, MAPK3, NSG2, SYT17, SLCO3A1, MPEG1, OVOL2, KCTD15, HHATL, SYCE2, SCN3B, THSD7A, FEZF2, SPINK8, SPOCK3, CTSK, LIG1, P2RX5,
PPP1R1A, PGAM2, PCDHB9, MPP2, RBM15, RIMBP2, TAC1, LCE1C, CRIP2, MDFIC, TMEM40, PTGR1, KRT77, PLA2G4E, CPNE6, TMEM87A, RELB, CNTN6, PPRC1, DEFA4, CACNB3, CYP26A1, DIO3OS, DGCR2, CDCA5,
PPIP5K2, CYGB, LMO1, PDGFB, POPDC3, MYH7, GPR176, DHCR7, FA2H, DBNDD1, SYNPR, RAB34, JPH1, HYCC1, DOC2B, RPH3AL, TFE3, TFF3, CSF2RB, MAOB, CORO2A, GPLD1, SERAC1, TRPV2, OTX1,
CGREF1, SRL, STBD1, CACNA1G, EFCAB10, LARGE1, CNIH2, COQ8B, MAS1, ADCY1

Experiment: MECP2 KO MOUSE GSE8720 CREEDSID GENE 2415 DOWN
